Set: Silibinin
Species: Homo sapiens
Database: Enrichr library LINCS L1000 Chem Pert Consensus Sigs
Set type: genes differentially expressed after treatment with a drug or compound
Resource: https://maayanlab.cloud/sigcom-lincs/#/Download

Up-regulated or higher (249):
KIF11 CORO1A CD93 C1QA POLR2I FRZB TRAPPC3 NUDT3 TLR1 NKG7 CSTA ID2 UAP1 ACP5 EIF1AY SRC NME4 TIAM1 LTF CD48 DLD DTL RNASET2 GIMAP4 CCL8
CXCL9 SRGN IFIT5 MYOT RPS4Y1 CKLF VEGFA CXCL10 SYNM IGF1 CYP1B1 GLO1 TMEM243 KDM5D TBC1D9 MFF PSCA TGFB1 ABCG2 ADGRG6 HAT1 ALOX5 PPA2 TMEM14A TFF1
LST1 KCTD12 EXOSC4 SLK HEBP2 GINS2 RTP4 IQCK CAPG CCL5 BMI1 NOC3L PCOLCE2 PLN STOM MCM6 PDLIM5 IFI44 EMCN CCNG2 CSRP2 CHI3L1 PRRX1 THBD TYROBP
HK2 CCNE2 SNX5 CST7 IDE OLFML2B PPP1R3C EAF2 WWTR1 CP MNDA CRNKL1 IFT57 MCM2 TIMM9 RETN PLCG2 SCUBE2 DDX3Y BLNK TESC PTPN22 PER3 LXN COMMD3
CYBRD1 TPD52L1 FCGR2A RAB11FIP2 ENTPD1 GSTO1 TMEM106B RCBTB2 MEF2C SLC6A8 CNN1 CTSH STK38L PLPP3 GRAMD4 SAR1B NPM3 TFEC VEGFC GPNMB CSGALNACT1 COG7 STAT4 SLC14A1 TSPAN13
NDUFAB1 VCAM1 ARL3 GALNT3 CHPT1 TACSTD2 KYNU HCK S100P CTSK CD34 MARCKS COL15A1 YME1L1 ARNT2 FCGR2B CDCA4 APOLD1 SIDT1 CDK4 CASP3 ZSCAN18 GRB14 CLIC4 CD200
COX7B SLAMF7 B3GNT2 FAM107A CTBP2 LGALS1 RGS1 PLEKHF2 HPGD HDDC2 CLEC5A NKX3-1 FXYD3 SCRG1 SLC7A5 ALDH1A1 MAD2L1 CCN2 SKP1 FCGR3B S100A8 FKBP4 GBP1 SNRPG CRYAB
KCNN4 LIPT1 S100A9 LAX1 HERC5 PRIM1 EVI2A CCNC RARRES1 PLXNC1 EMX2 PPARG TM9SF3 C1QB BHLHE41 ADGRG2 COPS4 GALNT12 PYCARD RAMP3 CXCL13 SAMSN1 PLAC8 PCNA GPR65
GCNT3 AKR1C3 GZMA ZNF586 PKP4 JCHAIN TMEM106C TSPAN7 DUSP5 LPAR6 GIMAP6 HBB CASP10 DES LY86 IFI44L KRT13 CD38 SULT1C2 MX1 CMC2 AHR PSIP1 CEACAM8 PFDN4
STOML2 KCNMB1 MIOS USP18 PEX3 IFI6 CENPU GALC CXCL11 TCN1 BCL2A1 UQCRQ CBR3 CETN2 PHKA1 IFIT1 DEFA4 LYZ CD86 SPP1 NRP1 PRAME EDRF1 BANK1

Down-regulated or lower (247):
CCL20, DACH1, APLP2, ROBO1, ENC1, HOXB6, PTPRN2, MAGEA3, ELOVL5, RGS7, MSLN, RBM34, ASCL1, FMO3, FAXDC2, PCSK1, RGCC, ARHGDIB, F3, FGB, PENK, TIMP1, TNFAIP3, CEACAM5, GGH,
LEFTY1, GDF15, PTN, EEF1A2, SNAP25, COL4A5, FOLR1, TF, PELI2, SELENBP1, RASSF1, RBP4, CHST2, ZFAND5, VSNL1, WNK1, C1RL, ASS1, PBX3, SLC25A6, SCG5, PLXNA2, RIPOR2, APOA2, GNB1,
SFTPD, LRRN3, GNAI1, MYH14, CDK11A, PNMA2, TAGLN2, SMC1A, EREG, DNAJA3, HIPK1, GC, TENT5A, CXCL2, ANKRD11, MBNL2, IKBKE, NKX2-1, HPD, CORO2B, PTPRE, DNAJC6, CSPP1, CACNA2D2, GGA3,
MEIS1, COL9A3, FGF9, LPAR2, LPL, KPNB1, BCAP31, AGAP1, SPOCK2, ANXA11, RBP1, CTSV, TKT, SPINK1, CES1, MME, UGT2B15, SYBU, PER1, CLEC11A, KRT18, PTPRM, MAGEA6, ATF3, CHD7,
DNMT3A, S100A2, PDGFRA, FILIP1L, SOX4, SFTPA2, DDX21, NBPF10, EIF4A3, GCH1, STAT6, PXDN, PPBP, SERPIND1, SERPINA6, APOA1, ENTPD4, LYN, STAT3, GNAS, CXCL3, COLEC11, KRT23, SF3B2, VTN,
GSPT2, SDCBP, KRAS, AGT, DLK1, C6, PDZD2, AREG, NEK3, SLC35G2, BEX1, RGS4, PUDP, TSPAN5, CPM, STMN2, UGT2B17, HS3ST3A1, GPC3, IKZF1, HACD2, TFPI2, IL7R, BRD2, TFF3,
RBM6, RNASE1, FMO5, NSG2, NUP85, LRRFIP1, MICAL2, MAFF, CXCL6, TLR4, CDC20, RUBCNL, ITPR3, HSPA8, SEL1L3, PRSS12, SERPINA3, CLTB, SFTPB, APOB, NPY, MID1IP1, MMD, CXCL8, IRS2,
TLE4, CST3, NRGN, TTR, HOPX, ECM1, PRKAR2B, TCTN2, TP53BP2, TMBIM6, APOC3, LEPROT, CRYM, CNR1, CHGB, NRXN3, BRD4, PFKFB3, MAOA, SLC25A14, DHRS2, OXTR, TAGLN3, KRT8, ATP1A1,
IFITM3, PDZK1IP1, HOMER3, YWHAZ, AMMECR1, S100A10, CXCL14, FNBP1L, MSN, MICAL1, SCG3, PRKCZ, MYB, STX18, AQP3, TAC1, SERPINA1, SCG2, ENTPD3, PAH, PELI1, HAL, PRKAR1A, JMJD6, ZNF22,
RAB11FIP1, EYA1, MAP9, ALB, CELF2, SRPX2, PIPOX, PTX3, LCN2, ALCAM, CAPN2, LGR5, NUDT11, MBOAT7, STAR, NPTN, THBS1, ADGRL2, GAL, AHNAK, DHCR24, DKK3
